# Pravastatin (sodium)_CHP-212

Organism: Homo sapiens
Source: Harmonizome dataset Tahoe Therapeutics Tahoe 100M Perturbation Atlas
Set type: drug perturbation
Association: gene-drug perturbation associations by differential expression of gene following drug perturbation
Measurement: gene expression by RNA-seq

Pravastatin (sodium) perturbation in CHP-212 cell line (Tahoe Therapeutics)

Increased expression (100):
- DDX1 (DEAD-box helicase 1)
- VIM (vimentin)
- GBE1 (1,4-alpha-glucan branching enzyme 1)
- AKAP12 (A-kinase anchoring protein 12)
- RPL37A (ribosomal protein L37a)
- TOP2A (DNA topoisomerase II alpha)
- CENPF (centromere protein F)
- PDE4D (phosphodiesterase 4D)
- HSP90AB1 (heat shock protein 90 alpha family class B member 1)
- FAM13A (family with sequence similarity 13 member A)
- RPS12 (ribosomal protein S12)
- TOMM20 (translocase of outer mitochondrial membrane 20)
- NBAS (NBAS subunit of NRZ tethering complex)
- NUCKS1 (nuclear casein kinase and cyclin dependent kinase substrate 1)
- PTMA (prothymosin alpha)
- NAP1L1 (nucleosome assembly protein 1 like 1)
- ASPH (aspartate beta-hydroxylase)
- RPL23 (ribosomal protein L23)
- LRBA (LPS responsive beige-like anchor protein)
- HNRNPA2B1 (heterogeneous nuclear ribonucleoprotein A2/B1)
- RPS6 (ribosomal protein S6)
- KTN1 (kinectin 1)
- LPIN1 (lipin 1)
- PTPRD (protein tyrosine phosphatase receptor type D)
- RAD51B (RAD51 paralog B)
- KMT2C (lysine methyltransferase 2C)
- KCNMA1 (potassium calcium-activated channel subfamily M alpha 1)
- DST (dystonin)
- CD36 (CD36 molecule (CD36 blood group))
- ANKRD11 (ankyrin repeat domain 11)
- DACH2 (dachshund family transcription factor 2)
- LUC7L3 (LUC7 like 3 pre-mRNA splicing factor)
- CDH10 (cadherin 10)
- RPL26 (ribosomal protein L26)
- DIAPH3 (diaphanous related formin 3)
- ST6GALNAC3 (ST6 N-acetylgalactosaminide alpha-2,6-sialyltransferase 3)
- RPS17 (ribosomal protein S17)
- ADARB1 (adenosine deaminase RNA specific B1)
- ANKRD12 (ankyrin repeat domain 12)
- NALF1 (NALCN channel auxiliary factor 1)
- LUC7L2 (LUC7 like 2, pre-mRNA splicing factor)
- VPS35 (VPS35 retromer complex component)
- RBM25 (RNA binding motif protein 25)
- HSP90AA1 (heat shock protein 90 alpha family class A member 1)
- DSCAM (DS cell adhesion molecule)
- DIP2C (DIP2 acetate--CoA ligase C (putative))
- CBX3 (chromobox 3)
- SRSF11 (serine and arginine rich splicing factor 11)
- RPS8 (ribosomal protein S8)
- COL3A1 (collagen type III alpha 1 chain)
- RPL5 (ribosomal protein L5)
- SEPTIN9 (septin 9)
- SET (SET nuclear proto-oncogene)
- EIF3E (eukaryotic translation initiation factor 3 subunit E)
- GARS1 (glycyl-tRNA synthetase 1)
- RPL35A (ribosomal protein L35a)
- BNIP3L (BCL2 interacting protein 3 like)
- NKTR (natural killer cell triggering receptor)
- PTPN12 (protein tyrosine phosphatase non-receptor type 12)
- CDH13 (cadherin 13)
- AVL9 (AVL9 cell migration associated)
- POFUT4 (protein O-fucosyltransferase 4)
- ACBD6 (acyl-CoA binding domain containing 6)
- NPM1 (nucleophosmin 1)
- HDAC8 (histone deacetylase 8)
- SCAF11 (SR-related CTD associated factor 11)
- TPR (translocated promoter region, nuclear basket protein)
- MLLT10 (MLLT10 histone lysine methyltransferase DOT1L cofactor)
- TAF15 (TATA-box binding protein associated factor 15)
- CAMK2D (calcium/calmodulin dependent protein kinase II delta)
- CD44 (CD44 molecule (IN blood group))
- DLG1 (discs large MAGUK scaffold protein 1)
- ANO6 (anoctamin 6)
- MKI67 (marker of proliferation Ki-67)
- SLC6A6 (solute carrier family 6 member 6)
- PPP6R3 (protein phosphatase 6 regulatory subunit 3)
- EYA1 (EYA transcriptional coactivator and phosphatase 1)
- HNRNPH1 (heterogeneous nuclear ribonucleoprotein H1)
- IGFBP5 (insulin like growth factor binding protein 5)
- HNRNPA3 (heterogeneous nuclear ribonucleoprotein A3)
- HDGF (heparin binding growth factor)
- TRIB2 (tribbles pseudokinase 2)
- XPO1 (exportin 1)
- YWHAG (tyrosine 3-monooxygenase/tryptophan 5-monooxygenase activation protein gamma)
- SLIT2 (slit guidance ligand 2)
- EIF3A (eukaryotic translation initiation factor 3 subunit A)
- BABAM2 (BRISC and BRCA1 A complex member 2)
- GULP1 (GULP PTB domain containing engulfment adaptor 1)
- ZNF148 (zinc finger protein 148)
- BNIP3 (BCL2 interacting protein 3)
- ZNF292 (zinc finger protein 292)
- NUFIP2 (nuclear FMR1 interacting protein 2)
- SLITRK6 (SLIT and NTRK like family member 6)
- PNN (pinin, desmosome associated protein)
- PKM (pyruvate kinase M1/2)
- RPS3 (ribosomal protein S3)
- EHMT1 (euchromatic histone lysine methyltransferase 1)
- DCAF7 (DDB1 and CUL4 associated factor 7)
- ARID1B (AT-rich interaction domain 1B)
- NPAS3 (neuronal PAS domain protein 3)

Decreased expression (100):
- IGF2 (insulin like growth factor 2)
- GAPDH (glyceraldehyde-3-phosphate dehydrogenase)
- VCL (vinculin)
- SYT1 (synaptotagmin 1)
- TPST1 (tyrosylprotein sulfotransferase 1)
- LGR5 (leucine rich repeat containing G protein-coupled receptor 5)
- NFAT5 (nuclear factor of activated T cells 5)
- STAT3 (signal transducer and activator of transcription 3)
- ZSWIM6 (zinc finger SWIM-type containing 6)
- FMN1 (formin 1)
- HNRNPC (heterogeneous nuclear ribonucleoprotein C)
- ACTG1 (actin gamma 1)
- SIK2 (salt inducible kinase 2)
- VMP1 (vacuole membrane protein 1)
- CD55 (CD55 molecule (Cromer blood group))
- PABPC1 (poly(A) binding protein cytoplasmic 1)
- P4HB (prolyl 4-hydroxylase subunit beta)
- EGR1 (early growth response 1)
- GLCCI1 (glucocorticoid induced 1)
- FNDC3A (fibronectin type III domain containing 3A)
- PDE3A (phosphodiesterase 3A)
- SMURF2 (SMAD specific E3 ubiquitin protein ligase 2)
- BPTF (bromodomain PHD finger transcription factor)
- TIMP2 (TIMP metallopeptidase inhibitor 2)
- PACS1 (phosphofurin acidic cluster sorting protein 1)
- ARIH1 (ariadne RBR E3 ubiquitin protein ligase 1)
- PPM1D (protein phosphatase, Mg2+/Mn2+ dependent 1D)
- NFKBIZ (NFKB inhibitor zeta)
- STK38L (serine/threonine kinase 38 like)
- ADAMTS9 (ADAM metallopeptidase with thrombospondin type 1 motif 9)
- IER3 (immediate early response 3)
- MED13 (mediator complex subunit 13)
- FNBP4 (formin binding protein 4)
- GLG1 (golgi glycoprotein 1)
- RPS15 (ribosomal protein S15)
- NDRG1 (N-myc downstream regulated 1)
- ANKHD1 (ankyrin repeat and KH domain containing 1)
- SON (SON DNA and RNA binding protein)
- ARID4B (AT-rich interaction domain 4B)
- SSH2 (slingshot protein phosphatase 2)
- GAB2 (GRB2 associated binding protein 2)
- N4BP2L2 (NEDD4 binding protein 2 like 2)
- FERMT2 (FERM domain containing kindlin 2)
- EEF2 (eukaryotic translation elongation factor 2)
- TAOK1 (TAO kinase 1)
- THBS1 (thrombospondin 1)
- ADAMTS1 (ADAM metallopeptidase with thrombospondin type 1 motif 1)
- HDLBP (high density lipoprotein binding protein)
- TET2 (tet methylcytosine dioxygenase 2)
- PLEKHA5 (pleckstrin homology domain containing A5)
- ITPRID2 (ITPR interacting domain containing 2)
- MON2 (MON2 regulator of endosome-to-Golgi trafficking)
- HSPA5 (heat shock protein family A (Hsp70) member 5)
- RCOR1 (REST corepressor 1)
- POLR2A (RNA polymerase II subunit A)
- APPBP2 (amyloid beta precursor protein binding protein 2)
- VPS13B (vacuolar protein sorting 13 homolog B)
- MBNL1 (muscleblind like splicing regulator 1)
- CSNK1G1 (casein kinase 1 gamma 1)
- NCAM2 (neural cell adhesion molecule 2)
- ARHGAP5 (Rho GTPase activating protein 5)
- PRRC2B (proline rich coiled-coil 2B)
- KDM3A (lysine demethylase 3A)
- HELZ (helicase with zinc finger)
- HAND2 (heart and neural crest derivatives expressed 2)
- TIMP3 (TIMP metallopeptidase inhibitor 3)
- CNOT1 (CCR4-NOT transcription complex subunit 1)
- CANX (calnexin)
- H3-3B (H3.3 histone B)
- RAB1A (RAB1A, member RAS oncogene family)
- ANXA2 (annexin A2)
- PLPP1 (phospholipid phosphatase 1)
- BMPR2 (bone morphogenetic protein receptor type 2)
- RYBP (RING1 and YY1 binding protein)
- GNAS (GNAS complex locus)
- TCF12 (transcription factor 12)
- ZC3H11A (zinc finger CCCH-type containing 11A)
- PIP5K1A (phosphatidylinositol-4-phosphate 5-kinase type 1 alpha)
- WSB1 (WD repeat and SOCS box containing 1)
- FOXO3 (forkhead box O3)
- LAMC1 (laminin subunit gamma 1)
- GPATCH8 (G-patch domain containing 8)
- NCOA1 (nuclear receptor coactivator 1)
- RAB7A (RAB7A, member RAS oncogene family)
- MBD5 (methyl-CpG binding domain protein 5)
- PHLDA1 (pleckstrin homology like domain family A member 1)
- FHL2 (four and a half LIM domains 2)
- USP9X (ubiquitin specific peptidase 9 X-linked)
- ROBO2 (roundabout guidance receptor 2)
- FOXO1 (forkhead box O1)
- ITPKB (inositol-trisphosphate 3-kinase B)
- HUWE1 (HECT, UBA and WWE domain containing E3 ubiquitin protein ligase 1)
- USP36 (ubiquitin specific peptidase 36)
- PELO (pelota mRNA surveillance and ribosome rescue factor)
- MBTD1 (mbt domain containing 1)
- AMOTL1 (angiomotin like 1)
- RNASEH2A (ribonuclease H2 subunit A)
- PICALM (phosphatidylinositol binding clathrin assembly protein)
- SMG1 (SMG1 nonsense mediated mRNA decay associated PI3K related kinase)
- R3HDM2 (R3H domain containing 2)
